Signature: OKADAIC ACID
Species: Rattus norvegicus
Database: PTMsigDB
Category: sites that change under a treatment, curated by PhosphoSitePlus

Proteins with sites that go up (12):
- Akt1 (AKT serine/threonine kinase 1): S473 up; T308 up; PMID 11679435, 20308788
- Cacna1c (calcium voltage-gated channel subunit alpha1 C): S1927 up; PMID 16519540, 10984483
- Dpysl2 (dihydropyrimidinase-like 2): T509 up; PMID 18460467, 10757975
- Gria2 (glutamate ionotropic receptor AMPA type subunit 2): S880 up; PMID 11573007, 16099093
- Irs1 (insulin receptor substrate 1): S307 up; PMID 17446166, 15713122
- Mapk1 (mitogen activated protein kinase 1): T183 up; Y185 up; PMID 15661743, 23946386
- Mapk3 (mitogen activated protein kinase 3): T203 up; Y205 up; PMID 15661743, 23946386
- P19332: S513 up; S525 up; S573 up; T516 up; T523 up; T528 up; S707 up; S715 up; S733 up
- Ppp1r1a (protein phosphatase 1, regulatory (inhibitor) subunit 1A): T35 up; PMID 16774736, 24189275
- Prkaa1 (protein kinase AMP-activated catalytic subunit alpha 1): T183 up; PMID 15461583, 25694423
- Rph3a (rabphilin 3A): S234 up; PMID 11640918, 11466418
- Th (tyrosine hydroxylase): S19 up; S31 up; S40 up; PMID 1973163, 10820208, 17085438, 11207812, 9927609, 17507557
